TFAP2C KD MOUSE GSE10175 CREEDSID GENE 1498 DOWN
Mus musculus (genes given as human orthologs), ChEA3 benchmark signatures

Content: genes that go down after a single transcription factor is knocked out, knocked down or overexpressed (GEO study)

Genes (321):
ACTA1 ACTB ACTR3 ADH1A AGPAT5 AGTR2 AKAP12 ALAS2 ANXA5 ANXA9 AQP1 ARF4 ARHGAP24 ASPN ASPRV1 ATP13A4 ATP1B4 ATP5F1D ATP5F1E ATP5MC3 ATP5MF ATP5PB ATP6V1C2 BGN BLMH
BMP2 BPIFC BTC BTF3 C1QTNF3 CACYBP CALM1 CALML3 CAPZA1 CASP14 CAV1 CBFB CCND1 CCT2 CCT5 CD24 CDC42 CDH11 CDSN CHSY1 CKM CLTC CMA1 CNBP CNIH1
CNOT6 COL1A1 COL1A2 COL3A1 COL5A1 COL5A2 COL6A2 COL6A3 COPB2 COPZ1 COX6C CPA3 CRCT1 CST3 CST6 CTHRC1 CTNNB1 CTNNBIP1 CWC22 CYB5R4 CYSRT1 DAPL1 DDX3X DEK DPT
DSC1 ECM1 EDF1 EEF1B2 EEF1G EGFL6 EIF3I EIF5 ELN ELOB EMP3 ENO3 ERH ERO1A EXOSC7 EZH2 FABP5 FAM25C FGD5 FKBP9 FLG FSTL1 GAS5 GDI2 GGCT
GJA1 GJB2 GLRX GLTP GNB1 GPC3 GPX1 GPX4 GRAMD1C GSTP1 H1-0 H19 H3-3A H3-3B HAL HDC HMGB1 HMOX1 HMOX2 HNRNPA0 HNRNPA3 HNRNPAB HNRNPF HNRNPK HRNR
HSP90B1 HSPA8 HSPD1 IDH1 IFRD1 IL18 IL36B IL36G IL36RN ITGB1BP2 ITIH5 ITM2A ITPRID2 IVL JPT1 KLK5 KLK7 KLK8 KPNA2 KPRP KRT13 KRT14 KRT23 KRT5 KRT79
LCE1B LCE1C LCE1D LGALS1 LGALS3 LGALS7 LORICRIN LSM4 LUM LXN LY6D LYPD3 MAGED1 MAGOH MARCKS MCM4 MFAP5 MKI67 MLF2 MRC1 MRPS18C MTM1 MYH8 MYL1 MYL11
NDUFA1 NDUFA2 NDUFB10 NDUFC1 NDUFS5 NDUFS6 NEDD4 NLRP10 NME1 NPL NPM1 NRDC NSUN2 NT5C3A OAT OAZ1 OLFML3 OSER1 PARK7 PBDC1 PCBP2 PCNA PCOLCE PEG3 PENK
PF4 PFDN6 PHF5A PHGDH PKP1 PLA2G2F PMP22 POF1B POLR2L POSTN PPA1 PPIA PPIB PPIC PPP1CA PRDX5 PRIM1 PRMT1 PRPF8 PRXL2B PSAT1 PSMA2 PSMB4 PSMB7 PSMC4
PSMC5 PSMD12 PSMD14 PSMD6 PTCH1 PTGES3 PTGR1 RAB5A RAD21 RANBP1 RBMXL1 RCN3 RNF11 RPL11 RPL13A RPL19 RPL22 RPL27 RPL28 RPL34 RPL35A RPL36A RPL36AL RPL41 RPL7
RPLP1 RPN1 RPS10 RPS23 RPS25 RPS27A RPS9 S100A16 SDCBP2 SDR16C5 SEC13 SEC61G SELENOK SERF2 SERPINA12 SERPINB12 SERPINB2 SERPINB5 SERPINF1 SERPINH1 SET SFRP2 SKP1 SLC39A2 SNRPE
SPRR1A SPRR1B SRSF3 SSNA1 SSRP1 STMN1 SWI5 TCEAL7 TCEAL9 TDH TEX264 THY1 TIMM23 TMCC3 TMCO1 TMEM123 TMEM131 TMEM256 TMEM45A TMSB10 TNNC2 TNNT3 TPM4 TPSB2 TRIM29
TRPS1 TUBA1A TUBA4A TUBB2A U2AF1 UBC UBE2D3 UBE2E3 UBL3 UQCR11 UQCRH URAHP USP39 VIM WFDC5 WIF1 XIST YWHAE YWHAH YWHAQ ZFAND6
